Organism: Homo sapiens
Source: Enrichr library Old CMAP
Set type: genes differentially expressed after treatment with a drug or compound
Resource: http://www.broadinstitute.org/cmap/

Up-regulated or higher (100):
ACOT11, ADA, ADCK2, AEN, AMT, ASB1, ATAT1, B3GAT3, BBS9, BCAP29, BCL7A, BPI, BTBD2, CASP10, CCND1, CD300C, CDC25C, CDS2, CES3, CHST2, CLIP2, COQ3, CSNK1G1, CYLC1, DAPK1,
DDAH2, DEPDC5, DGAT1, DRG2, DST, DVL2, EIF2AK1, ELL, ENDOG, EXD3, FAM89B, FBXO41, FST, GNG7, H1-4, HADH, HFE, HNRNPA3P1, HNRNPL, IL27RA, IMPDH1, INF2, ITPR2, KCNMB1, KCTD2,
KIAA0485, KIF1C, KRAS, LILRB2, MDM2, METTL2B, MOGS, MTARC2, NF2, NPDC1, NUMA1, OAS2, OGFOD3, OTUB1, PCDHGB5, PEX3, PHC1, PIAS4, PLA2G6, PLK3, PRB1, PTAFR, RPAIN, RTL10, RUSF1,
SCRN3, SEC14L1, SGSH, SGSM2, SGSM3, SIN3B, SLC11A2, SNX15, SPATA20, SPRY1, SPSB3, STIMATE, STOML1, TAB1, TAPBP, TBC1D2B, TCF3, TLE3, TMEM254, TPD52L1, USP5, WWOX, ZNF174, ZNF34, ZNHIT2

Down-regulated or lower (100):
APOBR, ARHGEF10L, ASAP1-IT1, ATXN2, AVPI1, BAP1, BCAT1, BRIP1, BRMS1, BSCL2, BTBD18, C5, CCDC15, CD101, CD9, CDK5RAP2, CEP170B, CRIP1, CWF19L1, DAAM1, DHRS9, DHX57, DNAJC10, DNAJC17, DOK1,
EEF2KMT, EIF2S3, EML4, ERCC2, EXOC5, FHIT, FKBP14, FLCN, GALE, GLTP, GMPPB, GSTCD, GSTZ1, GUF1, HAUS6, HP, KCNMB3, KRABD4, LDAF1, LMAN1, LOC171220, LPAR4, LRCH3, MAPK3, MBTD1,
MFHAS1, MFSD11, MICALL2, MUM1, MYO19, N4BP2L2-IT2, NAGPA, PCID2, PDK1, PDLIM2, POMZP3, PYCR1, RASSF1, RFX7, RGL2, SCAI, SERINC5, SERTAD3, SGTA, SIRT2, SKA1, SLC35E3, SLC67A1, SMG1, SNAP29,
SND1-IT1, STBD1, TFEC, TKFC, TMEM209, TMEM230, TNFSF14, TNRC6B, TRIM16, TRPS1, TSSC4, TUBGCP5, USB1, USP36, VASP, WDCP, ZNF134, ZNF14, ZNF223, ZNF345, ZNF354A, ZNF426, ZNF468, ZNF562, ZNF862

Set: coralyne-1298
